# BRD-K68174511_torin-2_SKBR3_24_h_3.33_um

Organism: Homo sapiens
Source: Harmonizome dataset LINCS L1000 CMAP Signatures of Differentially Expressed Genes for Small Molecules
Set type: small molecule perturbation
Association: gene-small molecule associations by differential expression of gene following small molecule perturbation
Measurement: gene expression by L1000 assay

Increased expression (165):
1060P11.3, ABCA1, ABCA5, ABHD4, ADAM10, AGR2, ANKRA2, ARFIP2, ARHGAP32, ATP6V1G1, BACE2, BCAS1, BRD2, BTG1, CA12, CAPN3, CARMIL1, CCNB1IP1, CD44, CD55, CDC42BPA, CDK12, CDK19, CDKN1C, CEACAM6,
CEMIP, CHI3L1, CLDN4, CLMN, COBL, CST1, CTH, CTSL, CYB5R1, DDIT3, DNAJC12, DUSP1, DUSP14, DUSP4, EEIG1, EFL1, EFNA1, EGF, EIF4B, ELF3, EXPH5, FGF13, FKBP14, FMOD, FXR1,
GALNT6, GALNT7, GCC2, GCNT3, GDF15, GLRX, GNAI1, GPR137B, GPR37, GRAMD1C, GRB7, GSAP, GULP1, GUSBP3, H1-0, H2AC6, H2BC5, HBP1, HES1, HNRNPD, HOOK2, HSD11B2, HSPA2, ICA1, IFRD1,
IGBP1, IGF2BP3, IRS2, ITPR3, KCNN4, KDM3A, KHDC4, KLF6, KMO, KYNU, LAMA3, LAMP2, LCN2, LDLR, LLGL2, LOC100272216, LXN, MAFF, MAP7, MGLL, MLPH, MTUS1, MVP, MYO6, N4BP2L2,
NDRG1, NEAT1, NFATC4, NPAS2, NUCB2, NUPR1, OPN3, PCDH9, PDCD6, PDE8A, PDLIM5, PDZK1IP1, PIK3IP1, PILRB, POLD4, POLR1D, PRKCH, PRKCQ, PRPF3, PRSS8, PTPN12, QPCT, RAP1GAP, RIOK3, RPL36,
RSRP1, S100P, SAT1, SCGB2A1, SCNN1A, SCYL3, SECISBP2L, SFRP4, SH3YL1, SLC12A2, SLC16A4, SLC19A2, SLC44A4, SLC67A1, SNHG32, SPDEF, SPTLC2, SQSTM1, ST6GALNAC2, SYT17, TAF1D, TCN1, TFPI, TMC5, TMEM63A,
TMEM87A, TOM1L1, TOX3, TPST2, TRIM2, TRPM4, TSC22D3, TSG101, VEGFA, WASHC4, WIPI1, ZKSCAN1, ZMAT3, ZNF277, ZNF451

Decreased expression (177):
ABAT ACOT7 ADH1B AKR7A2 ALDH3A2 ANP32E AQP1 ATAD2 AURKB BIRC5 BMP2 BST2 C1QBP C3 CCL2 CCNA2 CCND1 CCND2 CCR2 CDC20 CDC25A CDC42 CDC7 CDCA3 CDK1
CDK2AP1 CDKN2C CDKN3 CENPA CKLF CKS2 CLU COL4A6 CORO1A CPE CSF2RB CTPS1 CX3CR1 CXCL13 CXCL9 CYP4B1 DCK DNM1L DSCC1 DTL DUT EBP EFEMP1 FABP5 FEN1
FGFR3 FGL2 FHL1 FOXM1 FXYD6 GCLM GINS1 GINS2 GPX3 H4C3 HACD3 HLA-DQA1 HLF HMGB1 HMGN2 HNRNPA0 HSPA1A HSPH1 ID1 ID3 IGFBP2 IGHD IGHM IGKC IGKV1-5
IGKV4-1 IGL IGLJ3 IGLL3P IGLV2-23 IGLV3-19 JAG1 JCHAIN KIF18B KPNA2 KRT13 KRT5 KRT6B LAGE3 LAPTM4B LAPTM5 LMNB1 LMNB2 LMO3 LMO4 LTF MAOA MAOB MCM10 MCM2
MCM3 MCM4 MCM6 MED21 MGP MICAL2 MKI67 MYBL1 MYBL2 MYCBP NCAM1 NCAPG NDC80 NFIB NMU NSD2 NUSAP1 OIP5 PAFAH1B3 PARP2 PBK PCLAF PCOLCE2 PEG10 PFAS
PFN2 PHGDH PIK3R1 PLAC8 POLR2E POLR3K POSTN PPIC PRMT1 PRPS1 PSIP1 PTGDS RAD51AP1 RANBP1 RCAN2 RFC3 RGS5 RRM2 RTN1 S100A2 SAMHD1 SAP30 SDC2 SDF2L1 SFN
SKP2 SMC1A SMC2 SMC4 SPC25 SPRR1A SRM STIP1 STMN1 SULF1 SUV39H1 TACC3 TFDP1 TMEM97 TOP2A TPM1 TPX2 TRMT5 TUBB TUBG1 TYMS UBE2C UBE2S VRK1 ZEB1
ZMIZ1 ZWINT
